# MCF7 DIVALPROEX SODIUM 10NM 24H

Organism: Homo sapiens
Source: Enrichr library Sciplex Drug Perturbation Signatures 2025
Set type: genes differentially expressed after treatment with a drug or compound
Resource: https://jaspar.elixir.no/

Up-regulated or higher (498):
AATF, ABCA3, ABHD12, ABHD17C, ABL1, ACTN1, ACTN4, ADAM10, ADPGK, AFF4, AGPAT3, AGR2, AK1, AK3, AK7, ANAPC7, ANGEL1, ANK3, ANKRD52, ANKS1A, ANXA2, APOD, ARFGEF3, ARHGAP1, ARHGEF3,
ARHGEF4, ARIH1, ARRDC1, ASS1, ASTN2, ATG5, ATXN1, ATXN2, AURKA, AURKB, AVL9, B4GALT1, BCAS2, BCAS4, BCL2, BIRC6, BRAF, BSG, BTBD1, CA12, CABLES1, CADPS2, CALR, CAPZA2, CARMIL1,
CBX4, CCAR1, CCNK, CD9, CDC37, CDH18, CDSN, CEACAM6, CELF1, CENPI, CEP112, CHORDC1, CINP, CKAP4, CLASP2, CLIC3, CLTC, CNNM2, CNOT10, CNOT11, CNOT4, COASY, COBL, COL4A4, COPG1,
COQ4, CORO1C, COX5A, CPNE3, CSDE1, CSK, CSRP1, CTBP2, CTCF, CTSA, CTSB, CUEDC1, CUX1, CYB5D2, CYFIP1, CYRIB, DAPK3, DCBLD2, DCDC2, DCUN1D2, DDAH1, DDOST, DDX50, DENND5B, DHX15,
DIDO1, DIP2B, DLG1, DLG5, DLGAP3, DMWD, DNAJB6, DNM1L, DNMBP, DOCK1, DSTN, DSTYK, DTNA, DYM, DYNC1H1, ECHS1, EDEM3, EDF1, EEA1, EEIG1, EIF1, EIF3G, EIF5AL1, ELL, ELOF1,
ENAH, ENO1, ENOSF1, ENOX2, EP300, EPB41, EPB41L5, ERC2, ERCC1, ERRFI1, ESR1, ETF1, ETFA, EXTL3, FAM120A, FAM168B, FAM174B, FAU, FAXDC2, FBH1, FBXO11, FBXW11, FERMT2, FGF12, FGF13,
FLNA, FLNB, FNBP1, FXYD3, FZR1, GAPDH, GATAD2A, GATAD2B, GFM1, GLG1, GNA14, GNAQ, GNB1, GPATCH2, GPBP1L1, GPRC5A, GREB1L, GSK3B, GUSB, GYS1, H2AC6, H2BC5, H4C8, HACD2, HCFC1,
HID1, HIP1R, HMGXB3, HOOK2, HP1BP3, HRNR, HSPA8, IARS1, ICE2, IFI6, IGFBP5, ILF3, INSR, INTS2, IQCB1, IRF2BP2, ITPKC, JAK1, JPT1, KANSL1, KDM5B, KDM6A, KIF11, KIF13B, KIF14,
KIF16B, KIF2C, KLF6, KMT2C, KMT2D, KMT5B, KRI1, KRT18, KRT19, KRT8, KRTAP11-1, LARGE1, LDLR, LGALS3, LGALS3BP, LLGL2, LMBRD1, LMNB2, LNX2, LRP1B, LRP8, LRRFIP1, LTAP1, LURAP1L, LYPLA1,
MACROD2, MAD1L1, MADD, MAP2K5, MAP3K1, MAP3K7, MARCHF7, MBTD1, MDM2, MED12, MED13L, MEIS2, MFGE8, MGLL, MIDEAS, MINDY2, MMAB, MORF4L2, MPDU1, MRPS18B, MSI2, MTHFD1, MYH9, MYL12A, MYL12B,
MYL6, N4BP1, NCAPD2, NCOR2, NDUFA13, NECTIN2, NELFB, NF2, NINL, NIPBL, NR6A1, NRF1, NRG3, NSD2, NUDT19, NUDT5, NUP160, OGA, OS9, OSBPL2, OSBPL8, OSGIN2, PA2G4, PACS1, PALLD,
PANK1, PAPSS2, PARD6B, PATJ, PCSK2, PDCD11, PDE7A, PDE8A, PDLIM5, PFKP, PHB1, PHC3, PHLPP1, PHTF1, PIAS1, PIGG, PKM, PLCB4, PLEKHA7, PLEKHG2, PLIN3, PLK1, PLXNB2, POC1B, POLR2B,
PPM1E, PPP2R2A, PPP2R5E, PPP3CA, PPP3CB, PPP4C, PPP6R2, PRAG1, PRDM15, PRDX1, PREX1, PRKAR1A, PRKCZ, PRKX, PRPF8, PSEN1, PSMB5, PSMD4, PSMD5, PSMD6, PSMD8, PTGES2, PTPN12, PTPN13, PTPN14,
PTPN9, PTPRF, PTPRG, PUM1, PUM3, QPCTL, R3HDM1, RAB10, RAB1B, RAB22A, RAB40C, RABGAP1, RALGAPA1, RALGPS1, RALY, RANBP10, RBM14-RBM4, RBM6, RBMX, RBPMS, RCOR1, RECQL5, RERE, RGS12, RIGI,
RILPL1, RMND1, RNASE12, RNF121, RNF138, RNF19A, RNF24, RNF4, RPL11, RPLP1, RPN2, RPRD2, RREB1, SARS2, SASH1, SCAF11, SCMH1, SEC11A, SEC13, SEC14L1, SEC23IP, SEC61A1, SELENOI, SF3B2, SFSWAP,
SFXN2, SH3BP5, SHROOM2, SIL1, SIPA1L3, SLC12A2, SLC15A4, SLC20A2, SLC25A25, SLC25A36, SLC25A37, SLC26A2, SLC38A1, SLC38A10, SLC38A2, SLC39A10, SLC39A11, SLC6A4, SLC7A5, SLC9A2, SLCO3A1, SLIRP, SMG1, SNX1, SNX29,
SNX3, SQSTM1, SSBP1, SSBP2, SSH1, ST3GAL2, STAT3, STAU2, STK38, STRN3, SUCO, SUFU, SULF1, SULF2, SUMO2, SYNGR2, SYNJ2, SYT1, SYTL2, SZRD1, TAC4, TACC1, TAF12, TAF7, TAPBP,
TARS2, TBC1D5, TCF7L2, TEAD1, TET2, THBS1, TIAM2, TIMP3, TJAP1, TLE1, TMEM120B, TMEM132A, TMEM178B, TMSB10, TNRC18, TOGARAM1, TOMM70, TOP1, TPM1, TPM3, TPM4, TRIM37, TRPC4AP, TRPM4, TRPS1,
TSC22D3, TTC1, TTC28, TTC7A, TUBB4B, TUBD1, TXNDC12, UBAP2, UBE2D2, UBE2O, UBE3C, UGDH, UNK, UPF3B, USP15, USP32, USP34, USP43, USP53, UTRN, VAC14, VMP1, VPS45, VPS72, VTI1A,
WDFY2, WDR59, WWC1, WWC3, WWTR1, XKR6, XPO5, XPR1, YLPM1, YWHAG, ZBTB1, ZBTB11, ZCCHC14, ZFHX3, ZFP64, ZFR, ZMPSTE24, ZMYM2, ZNF217, ZNF609, ZNF821, ZNF91, ZNFX1

Down-regulated or lower (498):
XBP1, LRP10, RAB21, NUMB, HECTD1, BAZ2B, SON, FZD6, LMBR1, LAPTM4B, RBMS1, SMARCC2, GNA13, EZH2, NXNL2, TANC2, ARPC2, EIF4B, CUL3, NVL, HMGN1, RPS25, MIPEP, SLC35E1, NRIP1,
RHOBTB3, UIMC1, TOP6BL, PFN1, UBR5, PABPC1, NHP2, RMND5B, APOLD1, ATRX, TNPO1, IGF1R, FHIT, MTCH1, PHF21A, ABCC3, SCD, CLASP1, TASP1, HELZ, CD81, FOXO1, RAB11FIP3, UBE2Z, NLK,
NKTR, VPS54, TPT1, EMCN, LGALS12, NUCKS1, PCED1B, RNF130, HSP90AB1, ELF2, CHD1L, UBAP2L, MACROH2A1, SSR1, ZC3H14, CPEB3, ORAI2, ABCA12, MAGI3, KSR2, ACER3, ARHGEF12, RPS8, TMEM64, KDM5A,
PPP1CA, RSF1, DNAJC21, FOXN3, MYO16, RAD51B, EIF3H, BICD1, INPP4B, AGO3, GNB2, ARFGEF1, PTK2, DPY19L4, CCDC47, CBR4, COX6C, DAND5, EIF5, RPL12, HELLS, SLC24A3, MICU2, DECR1, MBNL1,
RNF150, CALM2, CNKSR3, ACBD6, RBFOX2, ARID4B, NECAB1, PIGU, RPS24, ATAD2, RERG, TCF3, PDSS2, CBL, PDS5A, THOC2, RPS6KA5, NAP1L1, NOTCH3, FANCI, TTLL10, SLC44A1, GRHL2, WAPL, SHANK2,
TPD52L1, PHAX, BTBD9, SMARCC1, AP2S1, RBM39, TSC2, ARTN, CCT7, WDR44, SCUBE2, CDKAL1, UBA2, SHROOM3, PARD3, TGOLN2, OSBPL10, PPP1R14B, AKAP13, ATP9A, NFAT5, GOLGA4, TTC3, URI1, EIF5B,
BMP7, CSTPP1, EXOC6B, RPL10A, ZNF451, ANP32B, RPL15, PPM1H, BCL7C, GFRA1, RASA2, DNASE1, RAPGEF5, NDUFV3, AKAP11, PRRC2B, UACA, CBFA2T3, PPM1D, KMT2A, ESRP1, UBE2E3, CYB561, TOPBP1, KYNU,
ALDH6A1, DCAF6, ZSWIM5, PHF12, PITPNA, ITGB5, CLSPN, CTNND2, EPC1, ANKS1B, DDB2, PSPC1, HDLBP, IMMP2L, FER, PCNX1, SYNE2, NIBAN2, SET, TTC17, CHURC1, CPNE1, DENR, EVL, SUPT20H,
DYNC2I2, RPS12, BRIP1, RPS16, GALC, PBX3, NAALADL2, TRIP11, COL4A5, EPRS1, PTPRK, TFF1, JARID2, HSP90AA1, COL5A1, DCAF5, ADGRL1, BPTF, HNRNPUL1, ASXL2, MGST1, HNRNPA1, NFE2L2, CPT1A, UBL3,
FUS, ATP11C, SLC39A6, DDX17, NME1, TMED8, TAF3, RPS2, PLCB1, CRIP2, HLTF, CLDN3, STAU1, OSBPL1A, H4C3, RPL7L1, GNAI2, FBXW4, MAST4, NDUFB2, NUFIP2, FAF1, HSPB1, PHF14, ARHGAP17,
ARHGAP26, PRP4K, PSMD12, MRPS34, SNX14, MCM6, CHD6, MAU2, XPO1, MAP3K20, UBE2K, CD99L2, MLXIP, RPS10, RPS6, NSD1, SULT2B1, NHSL1, FTH1, ANKRD17, NEBL, FNBP4, ZNF512B, PUM2, RPS23,
TMEM63A, TM7SF3, ARID1A, RFX7, NUDT3, ESYT1, TRIP12, FUBP1, HUWE1, CAPZA1, AKAP9, SETD5, HNRNPC, CUL5, CYB5B, MRPS5, CCDC170, DNAJC1, PPIG, ZNF592, PIP5K1A, ATXN7L1, ERC1, LONP2, TMEM150C,
RNF216, ZMYM5, FCHO2, FOXP1, ZDHHC20, KLHDC3, BAZ1B, RPS9, ZMYND11, ADCY1, IQANK1, ASH1L, ANKLE2, RALGPS2, SDK1, NCAM2, ACTR2, RASSF8, RGS6, TXNIP, ILRUN, MCM3AP, MLLT3, MGA, GNGT1,
TOMM20, REEP3, NFIB, TM9SF4, EXOC4, GRTP1, NRCAM, UBTF, NOTCH2, MCL1, TRIM33, METAP2, CHD4, COG5, SMG5, RPL28, STAT1, CEP128, ARPC5L, DSPP, COX8A, APBB2, DBNDD1, LAMP2, PPP1R15B,
MYO6, VSIG10, ANXA4, CCND1, RPL32, EEF1A2, KPNB1, WWOX, TUG1, KHDRBS1, TAOK3, HDGFL3, RPS18, ZDHHC9, CXXC5, DHX33, CREBBP, FMN1, LPCAT1, TULP4, MYO1E, RPL13A, H2AX, HGSNAT, CCSER1,
NCKAP1, GIGYF2, CCNI, USP48, FBXL17, RB1, DDX6, STRBP, PLEC, GEMIN5, AHCYL1, MYO9A, RHOD, VDAC2, GDNF, SERPINA3, PHTF2, MAP4, FKBP3, MGAT4A, PRKCSH, PRPF40A, DSCAM, SURF1, ZNF638,
DSG2, FTL, LCOR, CTSD, TRAPPC9, MAP7, RO60, NUDCD1, RACK1, NBPF15, PHLPP2, ITPK1, ZCCHC7, AHNAK, RNASE3, BMPR1A, ABCB9, LSM14A, PAWR, GNAS, UBN2, EEF2, KTN1, EEF2K, CAPNS1,
TNPO3, HNRNPAB, RNASE1, ORC3, BAG1, ATP6V1G1, LTN1, GFPT1, BMPR2, PRKDC, THRB, RPS14, AGO2, TGFBRAP1, LPP, DAAM1, EIF2AK1, HIPK1, MAML3, ZMYND8, KIF1B, NBEAL1, TBC1D9, XIAP, NAA25,
CALCR, FOXRED2, SMYD3, ATXN7L3B, FBXO28, TBL1X, PLEKHA6, CMIP, PARD3B, RTN3, SMC3, METTL8, LDLRAD4, RPL6, ABHD2, ARHGAP21, ZNF292, MAP3K5, SIPA1L1, MAP2K4, EIF4G1, NR2F2, GOLGB1, MBD5, ERBIN,
SAMD1, NR3C1, MREG, SP3, PFKL, ATXN3, R3HDM2, CBX5, STAG2, ITFG1, TFF3, ZNF100, MALRD1, DIAPH1, EPHB4, MICU1, CADM1, MPZ, KCTD3, TSTD1, TFDP2, REST, CELSR2
